Set: cytarabine, 2xEC50, 3 d 6253 human GSE6930 sample 3423
Species: Homo sapiens
Database: Enrichr library Drug Perturbations from GEO
Study: GSE6930
Set type: genes differentially expressed after treatment with a drug or compound
Resource: http://www.ncbi.nlm.nih.gov/geo/

Up-regulated or higher (282):
A2M, ABHD3, ABHD6, ACTA2, ADM, AKAP12, AKR1C1, ALDH2, AMIGO2, ANXA1, ARHGAP17, ARHGAP29, ARHGEF6, ARL6IP1, ARL8B, ARMCX3, ARMCX6, ASNS, ATP1A1, ATP1B3, ATP6V1D, ATP6V1E1, B2M, BEX3, BLCAP,
BTG1, CALM2, CARS1, CAV1, CCNB1IP1, CD63, CD99, CDIPT, CDK1, CDKN1A, CEBPB, CEMIP2, CENPU, CES1, CHST6, CKB, CLGN, CLTA, COCH, COL21A1, COX6A1, CRA, CREG1, CRLF1, CRY1,
CSRNP2, CSRP2, CSTF3, CTSL, CUTA, CXCL8, CXCR4, CYTL1, DAPK1, DDAH1, DDX5, DEGS1, DENND10, DGKD, DKK2, DLK1, DNAJC12, DPM1, DPYSL2, DTL, DYNC1I2, DYNLT3, ECM1, EFNB2, EIF4A2,
EMC7, FANCI, FAT1, FCGRT, FN1, FNTA, FRG1, FTH1, FTH1P5, FUCA1, GADD45A, GCH1, GDF15, GJA1, GLRX, GLYR1, GNG11, GNG12, GNPDA1, GOLGA8A, GPNMB, GPR137B, GRP, GUSB, H2AC6,
H2BC12, H2BC5, HADHB, HCLS1, HDLBP, HEXB, HIF1A, HLA-A, IER3, IFI16, IFT25, IGFBP4, ISCU, ITGB2, ITM2A, ITM2B, JAK1, KDM3A, KDSR, KHDC4, KLF10, KRT18, KRTAP4-7, LAMP2, LAPTM4A,
LBH, LITAF, LOC399491, LSM1, LY96, MAFB, MAGED4B, MAP4K4, MARCKSL1, MBD4, MEA1, MEST, MGST3, MKNK2, MLLT11, MMP1, MMP3, MOAP1, MSX1, MT2A, MTCH1, MTHFD2, MYH10, MYL12B, MYL6,
NBPF14, NCAPG, NDUFB1, NELL2, NETO2, NIBAN1, NMI, NOP53, NPC2, NPIPA1, NPTN, NPY, NPY1R, NR0B1, NTS, NUCB2, OAT, ORC6, PACSIN2, PAM, PAPSS1, PCM1, PEA15, PGM1, PHLDA2,
PIK3C3, PITPNB, PKD1P1, PKIG, PLK2, PMAIP1, PNMA2, PNP, POLD3, PPP3CA, PRCP, PRNP, PSAP, PTPN13, PTPRK, PTRH2, PTTG1IP, RAB13, RAB5IF, RAP1B, RBBP8, RCN1, RCOR1, RGL1, RIN2,
RND3, RPL27, RPL28, RPL34, RPL39, RPL9, RPLP1, RPS18, RPS23, RPS24, RPS27, RPS27A, RPS27L, RRAGC, RRM2, RTN3, RTN4, RUBCNL, S100P, SARAF, SDCBP, SEC61B, SERINC5, SERPINB7, SERPINE2,
SGK1, SH3GL3, SLBP, SLC1A4, SLC20A1, SLC26A2, SLC5A3, SMAGP, SNAP23, SNRPD3, SNX7, SPARC, SSR4, STEAP1, STOM, STX3, TAF9, TARS1, TBC1D9, TCEAL9, TCF12, TCIM, TFPI2, TGFBI, TIMP1,
TIMP3, TMA7, TMEM59, TMSB10, TNFAIP6, TOR1B, TPT1, TRIB1, TRIP12, TSPAN13, TUBA1A, TUBA1C, TUBB6, UAP1, UBE2A, UCHL1, UPF3B, UPP1, UQCR11, USP33, UTS2, VAPA, VIM, VOPP1, VPS26A,
VPS35, VWA5A, WASHC2A, WASHC2C, YPEL5, ZNF106, ZNF280A

Down-regulated or lower (318):
ABCE1, ABCF1, ACAT1, ACAT2, ADSL, AHCY, AHSA1, AKR1A1, ALDH18A1, ANP32A, ANP32B, AP2M1, AP2S1, APIP, ARF1, ARL2, ATF4, ATP5F1B, ATP5F1C, ATP5MC2, ATP5MC3, BAG2, BAG6, BANF1, BTF3,
BZW1, C19orf53, C1QBP, C8orf33, CAPNS1, CAPRIN1, CARM1, CCDC86, CCNB1, CCT2, CCT3, CCT4, CCT5, CCT6A, CCT7, CDC20, CDK4, CHCHD2, CIAO2B, CNOT7, COL1A2, CSTB, CTCF, CYC1, CYCS,
CYP51A1, DBN1, DDX1, DDX21, DDX39A, DDX39B, DDX47, DHCR7, DHX15, DKC1, DLD, DLGAP5, EBNA1BP2, ECHDC1, EIF2S3, EIF3G, EIF3I, EIF3K, EIF4A1, EIF4B, EIF6, EMG1, ENO1, ESD, ETFA,
FADS2, FAM171A1, FDFT1, FKBP4, FUS, GAPDH, GDI2, GNB1, GNPAT, GPI, GPN1, GSTA4, GSTP1, GTF2A2, H1-10, H3-3B, H4C3, HAX1, HMGN2, HMGN3, HNRNPA0, HNRNPA2B1, HNRNPAB, HNRNPC, HNRNPDL,
HNRNPM, HNRNPR, HNRNPU, HPRT1, HSP90AB1, HSPA1A, HSPA4, HSPA8, HSPA9, HSPD1, HSPE1, ID1, ID3, IER2, ILF2, IMP4, IMPDH2, JTB, LDHA, LIN28A, LSM6, LSM7, MAIP1, MAK16, MAT2B,
MCM7, MDH2, MIF, MLF2, MMADHC, MRPL12, MRPL15, MRPL16, MRPL17, MRPL18, MRPL23, MRPL3, MRPL39, MRPL42, MRPL48, MRPL58, MRPS15, MRPS27, MRPS35, MRTO4, MTIF2, MYC, NAT10, NDUFA9, NDUFAB1,
NDUFB4, NDUFB6, NDUFS2, NDUFV2, NHP2, NME1, NME4, NOL7, NONO, NPM1, NR2F2, NSA2, NSMCE4A, NUCLEOLIN, NUP37, NUP88, ODC1, OLFML3, P4HB, PABPN1, PBK, PCBP1, PDHB, PDIA3, PFKP,
PFN1, PFN2, PGD, PHB2, PIR, PLK1, PNRC2, POGK, POLR2G, POLR3K, PPA2, PPIB, PPID, PPIH, PPP1CA, PPP1R14B, PPP1R8, PPP2R1A, PPT1, PRC1, PRDX1, PRDX6, PRMT1, PRMT5, PRPF8,
PRPS1, PSAT1, PSMA1, PSMA2, PSMA3, PSMA4, PSMA5, PSMB3, PSMB6, PSMB7, PSMC1, PSMC3, PSMC4, PSMC6, PSMD1, PSMD10, PSMD12, PSMD14, PSMD3, PSMD6, PSMD7, PTBP1, PTGES3, PTMA, PUF60,
RACK1, RAN, RARS1, RBMX, RCC1, RHOA, RPA3, RPF1, RPL10A, RPL26L1, RPL29, RPL3, RPL35, RPL8, RPS5, RPS6, RSL24D1, RUVBL1, SCD, SEC61G, SEH1L, SELENOT, SERBP1, SERPINH1, SLC25A5,
SLC25A6, SLC35B1, SNRNP40, SNRPA, SNRPB, SNRPB2, SNRPD1, SNRPD2, SPCS1, SRI, SRM, SRPRA, SRPRB, SRSF1, SRSF2, SRSF3, SRSF4, SRSF9, SSR2, SSRP1, STIP1, STOML2, SUMO2, TFRC, TIMCC,
TIMM10, TIMM13, TIMM23, TKT, TMED2, TMSB15A, TOMM20, TOMM22, TOMM7, TPM4, TPX2, TRA2B, TRAP1, TRAPPC2L, TRIM28, TRMT112, TRMT5, TSLIG3A, TUBB, TUFM, TXNDC5, U2AF1, UBC, UBE2C, UBE2E3,
UBE2L3, UBE2N, UBE2S, UCHL3, UCK2, UQCRFS1, VBP1, VCP, VDAC1, VPS28, WDR12, WDR3, WDR77, XPOT, XRCC5, YWHAE, YWHAZ, ZNF207
